Organism: Homo sapiens
Source: Harmonizome dataset CM4AI KOLF21J CRISPRi Gene Perturbation Atlas
Set type: gene perturbation
Association: gene-gene perturbation associations by differential expression of gene A following perturbation of gene B
Measurement: gene expression by RNA-seq

Increased expression (273):
DRD4, ABCA12, TUBA4B, NUTF2, CTSS, SAMD5, ATOH7, SLC26A4, SLC35D3, MAP6, CCDC38, CDKN2A, TMEM82, COL6A5, TNFRSF1B, RBBP8NL, SLC25A31, LKAAEAR1, SCML4, DNAH8, KCNJ9, H4C1, CD8B, IL4I1, RHOV,
RFPL2, C11orf86, OLFM4, DDN, SPINK1, OR2J3, SPAM1, GFAP, SSTR5, FGL1, CD163, SSTR1, SLC35G5, KCNJ4, EPPIN, OPRL1, OTUD6A, EIF5, FAM9B, BTBD16, FXYD2, RGPD4, WFDC13, CD22, AREG,
ANKRD30A, SLC22A7, SLC22A9, PRR29, BIRC3, SFTPB, PRDM13, NPIPA3, BFSP2, ATOH1, IL10RA, SP6, TMEM88, SPMIP9, STMN4, TBC1D3C, SLC2A2, TFF2, ADRB1, SRPK3, DRC11L, GDF9, PABPC1L2B, ELOVL3, HTRA4,
MYH7, SPMIP2, TEKTL1, LOC124903372, CD8B2, GARIN1A, DIPK1C, SPATA46, OTOS, CLDN14, TAS1R1, RBM44, SBSN, HHEX, SPDYE6, COL19A1, INHBB, SRMS, RASL10A, NAPSA, SLC5A9, MS4A4E, ISM2, OR2A1, FOXD1,
EXOC3L1, GJD3, TLR1, TMEM235, SLPI, C3orf80, THPO, VSX2, DMP1, SCG2, TMEM132D, C11orf16, AKNAD1, CLEC4D, MAB21L3, IRGM, RANBP3L, RSPH10B, DRD2, LMOD2, IL19, NPFFR1, F2RL3, KCNK9, GAGE10,
IGFBP1, HAMP, OR56A4, BTNL8, PTGIR, KLHL41, SLC7A9, INHA, NRIP2, PROK1, SERPINB5, IL26, PPP1R27, SFTA2, EOMES, DRC1, ZPBP, MB, OR52N5, PHOX2A, INSL3, C1orf105, KLK3, CHRNA1, SAMD7,
SLC17A8, ZC3H12D, MORN5, LHX5, GTF2H5, CLEC1A, HMGB4, CERKL, RABGAP1, CHAD, MAEL, PPEF2, CLCNKB, MC5R, HTR2A, TIGIT, TGM5, FOSB, FGF10, TTBK1, IL12B, ANXA1, ALAS2, RORC, RPA1,
MRFAP1L1, AGER, PDE4D, H2AZ1, NMBR, MAP3K1, DDX31, CCDC9, PCGF3, WDR27, PGAP1, XPA, ALDH9A1, NIPSNAP3B, AK2, DPM3, ITPR3, CYB5D2, AK5, NMB, TIGD5, CLPTM1, RIN3, SLC11A2, CXCR5,
SH2D4B, CFAP45, ADAMTS19, TXNRD2, JCAD, TMEM80, GABRG3, SH2D3C, AIP, UBC, TMEM45A, ERP44, OTX1, OR2A42, LDHC, GET4, KYNU, BHLHE41, MUC1, DNMBP, DYRK1A, USP6NL, AGAP6, VSIG10, ONECUT1,
MAP2K6, ARHGAP25, H4C8, CUL9, NEK8, PIM3, SARM1, RCOR2, DCLRE1A, KIF27, RPL39, MAMDC2, RPL22, PF4, AP3B2, USP28, RHBG, VEGFB, VAMP7, FBXL15, RPLP0, RBMS3, PPP1R3E, STAM, LRRC40,
DMAC2, DCTN1, CLSTN2, TMEM147, MUS81, DHX34, ZFP14, PON2, CXCL5, SPON1, LRRC37A3, NARS1, LTV1, ITPRIP, ITGA1, H2AZ2, ASB13, TBCE, RTN4IP1, PPP5C, MAK16, SMARCA5, TDP1

Decreased expression (134):
CBR3, PNPLA7, RIBC2, LRP2, SLC16A8, ATP6V0E1, CDHR4, KIF20A, TCTA, HIP1R, PCSK1, CD164, CDH15, KCNH3, ITIH6, SLC22A6, RP1L1, TMIGD3, BATF2, CD96, ABCG8, ZC2HC1B, CHTF8, ANGPT4, TMC8,
LONRF2, POSTN, NAT16, FAM221B, ZNF534, SYTL5, MYCT1, GH1, TUBB1, ADAMTSL2, CYP4Z1, MICAL2, IL15RA, DAW1, CLDN18, FKBP6, INSL6, GOLGA6L7, ABLIM3, GPR149, MEIS1, C10orf105, DEPP1, INSYN2B, SLC17A6,
DRC3, GCNT7, VN1R1, DPRX, ZBTB16, GOLGA6L4, TMEM233, RRH, TACSTD2, TLR5, UTS2R, LRP8, TPPP2, SLC2A7, TSPYL4, BNC1, UXS1, NCR1, TXNL4A, CSTF2T, CLDN7, LRRC9, BORA, HDAC10, COL9A1,
TNRC18, ETHE1, CFAP58, SLC16A9, CHCHD4, CTSB, BTBD8, GPC4, MINDY3, AP5Z1, DRC8, ZNF318, SFTPD, TP63, ACSS1, FBXL6, MKNK2, MYO1D, SLC2A4, TMEM139, SIAE, SUN2, ARPC3, SNX12, GRHL2,
NCALD, CARS1, SORCS2, CCDC34, FHL1, TNPO2, CACNG8, LEMD2, STN1, ZNF233, RAB40A, GPAA1, NSF, ELAVL2, CRYZL1, PXN, NLRP12, ANKRD37, GOLGA5, CSNK1E, RASAL1, HNRNPM, ZC3H7A, AGFG1, MAP3K11,
PIP4K2C, SLC2A10, CARD10, MXD1, EXOC8, DGAT2, FBXO15, PSORS1C2, CA11

Gene set: PAX4
paired box 4. This gene is a member of the paired box (PAX) family of transcription factors. Members of this gene family typically contain a paired box domain, an octapeptide, and a paired-type homeodomain. These genes play critical roles during fetal development and cancer growth. The paired box 4 gene is involved in pancreatic islet development and mouse studies have demonstrated a role for this gene in differentiation of insulin-producing beta cells. [provided by RefSeq, Jul 2008] (NCBI Entrez Gene Database, 5078)
